Bosentan (hydrate)_SNU-423
Homo sapiens, Harmonizome dataset Tahoe Therapeutics Tahoe 100M Perturbation Atlas

Bosentan (hydrate) perturbation in SNU-423 cell line (Tahoe Therapeutics)

Set type: drug perturbation
Association: gene-drug perturbation associations by differential expression of gene following drug perturbation
Measurement: gene expression by RNA-seq

Increased expression (100):
HSP90AB1, NAMPT, NPM1, HIF1A, ITGB1, ELL2, ARRDC3, GOLGA4, OGA, TOP2A, LCORL, ATP13A3, RB1CC1, ANLN, MATR3, ZNF292, MXI1, CENPF, LAMP2, TSC22D2, SPAG9, MYH9, ERO1A, HNRNPA1, KDM3A,
NT5C2, SERINC1, UGCG, DIAPH3, MKI67, PJA2, BCLAF1, CKAP5, XPO1, TFG, ARL6IP1, NUP58, PRKDC, TPX2, RLF, FHIP1A, NEK7, YBX1, UBQLN1, ADAM17, EGLN1, MIS18BP1, USP37, HSPD1, NUP153,
DSTN, USP3, MARCHF6, ARL5B, HELZ, SUCO, CALM2, KDM6A, YWHAE, UBA6, FUBP1, SDC4, NONO, SET, CSDE1, PIK3C2A, ABI1, WDR43, WTAP, RSRC2, ECT2, GNAI3, GARS1, NUCKS1, PDK3,
SRGN, TPM3, KIF4A, HMGB2, IPO7, PHIP, UVRAG, CCNL1, ANXA5, RNF145, ZFR, RAD21, TMF1, TENT2, DENND4C, WDFY1, TTK, GAS2L3, ZC3H15, VPS26A, TRPM7, MYL6, TRA2A, EZR, GPRC5A

Decreased expression (100):
VIM FRMD4A GLIS3 IQCJ-SCHIP1 COL6A3 AKAP12 IGFBP3 CD44 AGAP1 HMGA2 KCNMA1 HDAC9 NDRG1 HLA-B TRIO IMMP2L VCL MARCKS EXT1 MAGI2 TMSB10 TANC2 GAPDH PAPPA GRIN2A
PDE10A FTL TNS3 ZSWIM6 ABCA1 VEGFA CDH13 ZMYND8 FTH1 NAV1 DST GBE1 BICC1 ATXN1 RNF213 INTS6 KYNU RAI14 PTPRK NABP1 DIAPH2 SDK1 C3 EGFR IER3
NHS ITGA3 VCAN COL5A1 RAD51B FNDC3B TGFBI HLA-A RBMS3 ASPH ADAM12 MT2A SMAD3 ZBTB38 ZMIZ1 DCBLD2 SLC35F3 SEPTIN9 EFNA5 ZBTB20 EGR1 GPC6 FRMPD4 MACF1 ATRX
SLC38A2 IL1RAPL1 TMEM132D ZCCHC7 SMYD3 ZHX2 MAML2 P4HB RUNX1 SQSTM1 RIGI PITPNC1 EPAS1 FAM20C RND3 AFF3 RAB7A PPARD PHLDA1 LRRFIP1 CTSD FBXL7 MYOF SOX5 FLNB
